Organism: Homo sapiens
Source: Enrichr library LINCS L1000 Chem Pert Consensus Sigs
Set type: genes differentially expressed after treatment with a drug or compound
Resource: https://maayanlab.cloud/sigcom-lincs/#/Download

Up-regulated or higher (247):
ACOT7, ACTG2, ADAM19, ADH5, ADIRF, ALDH1B1, AMIGO2, AMOTL2, ANXA3, ARHGDIB, ARID5B, ASF1A, ASPM, BANK1, BDNF, BMP2K, C7, CA2, CAAP1, CALD1, CANT1, CAV1, CAV2, CBFB, CCL19,
CCL21, CCN1, CCNB2, CCNC, CCNF, CD200, CD40, CDC25A, CDC45, CDH2, CDK1, CEACAM6, CENPU, CEP135, CHCHD2, CHN1, CHSY1, CNN1, CNN3, COL15A1, COL4A1, COL4A2, COL6A2, COMT, COX7B,
COXFA4, CPOX, CSF2RB, CSRP1, CST6, CSTA, CTSH, CXCL10, CXCL11, CXCL13, CXCL9, DDAH1, DEFA4, DLC1, DMD, DNAJA3, DNAJB6, DTL, DUSP2, DUSP5, DUSP6, DUT, E2F8, EAPP, EGLN3,
EIF4E, EIF5A, ENC1, ENTPD1, EPHA2, ERI2, EXO1, F3, FANCI, FASTKD3, FBXO5, FGFR2, FGFR3, FILIP1L, FLNA, FXYD3, GATM, GBP1, GINS1, GINS2, GINS3, GJA1, GLMN, GNA11, GPI,
GSPT2, GTSE1, HADH, HBD, HELLS, HERC2, HHEX, HOPX, HSPA8, IARS2, IFI27, IFT25, IGFBP2, IGFBP3, IMP3, JCHAIN, KIF11, KIF14, KIF18B, KIF20A, KIF23, KRT13, KRT14, KRT18, LAP3,
LEF1, LHFPL6, LIMS1, LMOD1, LSM5, LTB, MAD2L1, MAPKAPK5, MCM2, METAP1, METRN, MGRN1, MICAL2, MMP9, MPO, MS4A1, MS4A3, MSLN, MTF2, MTMR1, MXRA7, MYBL1, MYC, NCAPD3, NCAPG,
NCAPH, NDUFAB1, NEDD9, NID1, NME4, NR2F1, NR2F2, NUSAP1, OLFM4, ORC1, ORC6, PAGE4, PAWR, PAX5, PCLAF, PEA15, PFAS, PFDN4, PFN1, PGAM1, PGRMC2, PLK1, POLE2, POLR3K, PON2,
POP7, PRDX2, PRG2, PRKAR2B, PRPF4, PRPS2, PSMA2, PTCH1, PUDP, PUS7, RAD51AP1, RASGRP1, RBBP7, RCN2, RFC3, RFTN1, RHOB, RNF128, RPA3, RPIA, RRM2, RTF1, S100P, SAP30, SAXO6,
SCO2, SF3A2, SHC1, SHCBP1, SLBP, SLC2A1, SMC1A, SMS, SMYD2, SNAP23, SNRNP25, SORBS2, SPAG16, SPIB, SPRY4, SRGN, STK17A, SUB1, TAGLN, TBX3, TGFB1I1, TGFBI, TGM2, TIMM13, TIMM17A,
TMEM106B, TMPO, TNFRSF21, TNFSF10, TNS3, TOB1, TPM1, TRIM22, TSNAX, TSPAN5, TTK, TUBB6, TXNDC9, TXNL1, TYMS, UBE2C, UBE2I, UQCR11, UQCRQ, VCAM1, ZNF512B, ZWINT

Down-regulated or lower (245):
GPX3, ALDH1A1, TLR4, GPM6B, MEIS1, CFB, MVP, EPCAM, MAP3K8, PCSK1N, ADGRE1, SKAP2, CRABP1, ENO2, SERPINB6, PFKL, S100A9, TNFAIP6, ATP8B1, AEBP1, ARMCX2, MYO6, MLF1, ASAH1, TXNIP,
MDK, MBP, MAFB, LGALS4, MAP7, TTC3, FXR1, S100A8, IL6R, AHNAK2, THEMIS2, EIF5, CRISPLD2, ERBB4, NOVA1, GUCY1A1, ANKRD28, BMP2, DNAJC10, ME3, PCDH9, HMOX1, JMJD1C, MSRB2, PDE4DIP,
ABCG1, GPC3, SRPX, SDC1, SLC1A1, NDRG1, ABHD6, PDZK1IP1, TIAM1, DAPK1, ETFB, CASP10, F2RL1, AKR1B10, LPAR2, ASRGL1, CPQ, SPP1, RETREG1, PLAAT1, IL10RB, UBR5, HOXA5, ACKR3, TFF1,
APBB1IP, FAM110B, CLIP2, WIPI1, ALDH3B1, DDX3Y, AK1, DHRS9, C5AR1, CA12, MCTP1, IVNS1ABP, SNCA, LTA4H, P2RX4, VSIG4, VTCN1, CYBA, S100A14, DDIT4, CAPG, CACNA1A, CYP1B1, BEX4, RUNX1,
PHYH, IPO13, CD1D, PSD3, P4HA1, KDM5D, NID2, VCAN, BHLHE41, COL9A2, SFRP4, TM4SF20, CHST15, CXCL1, PFN2, SHTN1, TECR, TMEM38B, RNF144A, AGR2, COLEC12, CPM, MAN1A1, LPIN1, HSD17B4,
GSTM3, RAB11FIP1, FAP, THBS2, C1QTNF3, DOK5, JAKMIP2, NEBL, CRABP2, RARRES1, DHRS3, HIP1, IMPDH2, GNAI1, FGR, HOMER3, E2F2, CES1, TRAPPC3, LCN2, ASS1, FTH1, BTG2, DDAH2, ADAMTS5,
SLC67A1, ATP1A1, SCUBE2, CCR1, MS4A4A, PI3, KIF1B, CPVL, MFAP2, VDAC2, NR3C1, CDKN1A, C2CD5, SOD2, CLIC5, ACADVL, HADHA, UBE2L6, CCL20, SPOCK1, CSTB, VAT1, HOXB2, PIK3R3, COMP,
STEAP1, CXCL5, CXCL8, CLGN, TMPRSS3, TSPAN8, RTN3, OPHN1, FST, CXCR4, MYO1F, MMP3, IGFBP6, AKR1C1, INHBA, ARAP2, SLC7A7, CHL1, MSX1, AHNAK, CDC20, SELENBP1, TF, YBX3, NPC2,
LAIR1, CXADR, RABAC1, KLF6, ASPN, VNN1, PROM1, EIF1AY, GAS7, SESN1, RRAGD, WSB1, CTSK, ANGPTL2, LRRC15, APOC1, SQSTM1, KYNU, IMPA2, OAT, CX3CR1, CXCL3, HAT1, KRT19, SLC4A4,
KDELR3, MAPKAPK2, IFRD2, NEU1, BCL2A1, CRYAB, MRPS16, ALOX5AP, TP53I3, YME1L1, AKR1C2, ACSL1, CRK, ABCG2, TTC39A, PRKD1, NRCAM, AKIRIN1, FAM107A, HTRA1

Gene list: Agomelatine
